Organism: Homo sapiens
Source: Enrichr library LINCS L1000 Chem Pert
Set type: genes differentially expressed after treatment with a drug or compound
Resource: https://clue.io/

Up-regulated or higher (116):
- STAC (SH3 and cysteine rich domain)
- KCND3 (potassium voltage-gated channel subfamily D member 3)
- ALG12 (ALG12 alpha-1,6-mannosyltransferase)
- C5 (complement C5)
- EFNA4 (ephrin A4)
- PPP2R5D (protein phosphatase 2 regulatory subunit B'delta)
- PRCP (prolylcarboxypeptidase)
- CLDN15 (claudin 15)
- CLCNKB (chloride voltage-gated channel Kb)
- NEU2 (neuraminidase 2)
- EPOR (erythropoietin receptor)
- ODR4 (odr-4 GPCR localization factor homolog)
- PTPRC (protein tyrosine phosphatase receptor type C)
- RAD50 (RAD50 double strand break repair protein)
- CCND2 (cyclin D2)
- OCEL1 (occludin/ELL domain containing 1)
- FKBP1A (FKBP prolyl isomerase 1A)
- JPT2 (Jupiter microtubule associated homolog 2)
- C11orf71 (chromosome 11 open reading frame 71)
- MLN (motilin)
- PTK2B (protein tyrosine kinase 2 beta)
- CLDN7 (claudin 7)
- PTMA (prothymosin alpha)
- BMP10 (bone morphogenetic protein 10)
- COLGALT2 (collagen beta(1-O)galactosyltransferase 2)
- HAX1 (HCLS1 associated protein X-1)
- ARIH1 (ariadne RBR E3 ubiquitin protein ligase 1)
- ADCYAP1 (adenylate cyclase activating polypeptide 1)
- NPHP4 (nephrocystin 4)
- BABAM2 (BRISC and BRCA1 A complex member 2)
- CNOT7 (CCR4-NOT transcription complex subunit 7)
- CYP51A1 (cytochrome P450 family 51 subfamily A member 1)
- CLEC10A (C-type lectin domain containing 10A)
- H2BC4 (H2B clustered histone 4)
- P4HA2 (prolyl 4-hydroxylase subunit alpha 2)
- KIF22 (kinesin family member 22)
- ATF2 (activating transcription factor 2)
- SMNDC1 (survival motor neuron domain containing 1)
- NTRK3 (neurotrophic receptor tyrosine kinase 3)
- PATJ (PATJ crumbs cell polarity complex component)
- KIRREL1 (kirre like nephrin family adhesion molecule 1)
- CTAG2 (cancer/testis antigen 2)
- PLCE1 (phospholipase C epsilon 1)
- ERG (ETS transcription factor ERG)
- SLC14A2 (solute carrier family 14 member 2)
- IL22RA1 (interleukin 22 receptor subunit alpha 1)
- TAF1A (TATA-box binding protein associated factor, RNA polymerase I subunit A)
- WWOX (WW domain containing oxidoreductase)
- CYP1A2 (cytochrome P450 family 1 subfamily A member 2)
- KNL1 (kinetochore scaffold 1)
- MAGOHB (mago homolog B, exon junction complex subunit)
- ABCF2 (ATP binding cassette subfamily F member 2)
- CPD (carboxypeptidase D)
- BTF3P11 (basic transcription factor 3 pseudogene 11)
- EI24 (EI24 autophagy associated transmembrane protein)
- CENPS (centromere protein S)
- ASB4 (ankyrin repeat and SOCS box containing 4)
- DCAF11 (DDB1 and CUL4 associated factor 11)
- ATXN10 (ataxin 10)
- ESR1 (estrogen receptor 1)
- ARHGAP22 (Rho GTPase activating protein 22)
- APOBEC3A (apolipoprotein B mRNA editing enzyme catalytic subunit 3A)
- ACTL7A (actin like 7A)
- DYRK2 (dual specificity tyrosine phosphorylation regulated kinase 2)
- ITGA4 (integrin subunit alpha 4)
- CEP68 (centrosomal protein 68)
- SZRD1 (SUZ RNA binding domain containing 1)
- DLEC1 (DLEC1 cilia and flagella associated protein)
- APBA1 (amyloid beta precursor protein binding family A member 1)
- PIP4K2A (phosphatidylinositol-5-phosphate 4-kinase type 2 alpha)
- BCL7C (BAF chromatin remodeling complex subunit BCL7C)
- ARHGAP19 (Rho GTPase activating protein 19)
- CEP76 (centrosomal protein 76)
- ENSA (endosulfine alpha)
- FAIM (Fas apoptotic inhibitory molecule)
- PNP (purine nucleoside phosphorylase)
- ALDH3A2 (aldehyde dehydrogenase 3 family member A2)
- PAX8 (paired box 8)
- DDB1 (damage specific DNA binding protein 1)
- PRPSAP2 (phosphoribosyl pyrophosphate synthetase associated protein 2)
- GREM2 (gremlin 2, DAN family BMP antagonist)
- DMWD (DM1 locus, WD repeat containing)
- HUNK (hormonally up-regulated Neu-associated kinase)
- C1orf35 (chromosome 1 open reading frame 35)
- CACNA1I (calcium voltage-gated channel subunit alpha1 I)
- APOA1 (apolipoprotein A1)
- ARHGAP35 (Rho GTPase activating protein 35)
- NPRL3 (NPR3 like, GATOR1 complex subunit)
- C1orf116 (chromosome 1 open reading frame 116)
- DPF2 (double PHD fingers 2)
- ARID5B (AT-rich interaction domain 5B)
- AP2B1 (adaptor related protein complex 2 subunit beta 1)
- LHCGR (luteinizing hormone/choriogonadotropin receptor)
- AGRN (agrin)
- SOS2 (SOS Ras/Rho guanine nucleotide exchange factor 2)
- INKA2 (inka box actin regulator 2)
- LHFPL6 (LHFPL tetraspan subfamily member 6)
- CFH (complement factor H)
- CLU (clusterin)
- ADH5 (alcohol dehydrogenase 5 (class III), chi polypeptide)
- AHCYL2 (adenosylhomocysteinase like 2)
- ELF4 (E74 like ETS transcription factor 4)
- APOE (apolipoprotein E)
- HEXB (hexosaminidase subunit beta)
- PTPRF (protein tyrosine phosphatase receptor type F)
- IFT81 (intraflagellar transport 81)
- HUS1 (HUS1 checkpoint clamp component)
- APOC4 (apolipoprotein C4)
- ASGR2 (asialoglycoprotein receptor 2)
- TBC1D1 (TBC1 domain family member 1)
- UTP14A (UTP14A small subunit processome component)
- ATXN2L (ataxin 2 like)
- CAPN10 (calpain 10)
- FAM234B (family with sequence similarity 234 member B)
- AKAP6 (A-kinase anchoring protein 6)
- MIA2 (MIA SH3 domain ER export factor 2)

Down-regulated or lower (73):
SQOR DMAC2L OR2W1 HIF1AN ARHGAP25 ZNF821 TUBB6 GUCA2B AGRP SLC30A10 NUSAP1 SPAG7 CYP7B1 TMCO1 CCDC33 HROB METRN CHI3L1 GNAS RXYLT1 GPX7 DNAJA3 GINS3 RALA IPO13
ICAM3 ASGR1 GOSR2 HADHA DEGS1 ATF6 DEPDC5 NNT ATP6V1D ATP8B4 JMJD6 ACHE CRHR1 RPN1 DCN DAXX GNPDA1 GFPT1 ARL1 BTG3 CTSD NMT1 CCNA1 BBS4 TMEM97
AMBN EGFR SLC29A1 DNAH3 DDX17 ANXA5 CAT HAMP PSME2 STAT5B PLSCR4 IQGAP1 FCGBP BAHD1 PSMD2 PCM1 EML3 FKBP4 GNA12 CRYZL1 ACAA1 NRIP3 LPGAT1

Gene set: CPC020 MCF7 6H-BRD-K06666320-10.0
